CRCGN015_MCF10A.WT.HP_24H:M08
Homo sapiens, Harmonizome dataset Carcinogenome Chemical Perturbation Carcinogenicity Signatures

norethynodrel 33.43 um perturbation at 24 h in MCF10A.WT.HP (Carcinogenome)

Set type: small molecule perturbation
Association: gene-small molecule perturbation associations by differential expression of gene following small molecule perturbation
Measurement: gene expression by L1000 assay

Increased expression (580):
TXNRD1, WIF1, HMOX1, GLRX, STXBP1, DNAJB2, POLD4, LRP10, SQSTM1, CTSL, GFPT1, SERPINE1, MLLT11, DDX10, AGR2, FHL2, CNRIP1, SYNGAP1, CCDC92, ABHD4, GNAI2, TRIM16, DENND2D, NUCB2, P4HA2,
SLC2A6, RAP1GAP, WFS1, PSMD2, VAT1, ALAS1, EDEM1, VEGFC, ARHGEF2, DUSP4, ANO10, CLTC, CARS1, TMEM40, MVP, TMEM59, TM9SF2, UPK1B, STIMATE, NRIP1, KCTD5, TRIB3, GNG12, SEC22B, PHGDH,
HDLBP, TALDO1, IER3, TSG101, ST6GALNAC2, SLC67A1, SKIC2, ORMDL2, WIPI1, COPG1, SQOR, CLIP4, PRDX1, PRSS3, MAPK13, STT3A, FAM114A1, PGPEP1, NAGK, COPB1, SLC7A11, FOXO4, CALU, MAP4K4, DYNLT3,
GCLM, RRAGA, UGDH, CHIC2, RHOF, RHOC, TNFRSF12A, KCNK1, UBQLN2, STX4, AKR1C1, GRB10, LAMC2, MGLL, MAFG, RABAC1, AKR1C3, CBR3, TMEM50A, RALB, PDLIM1, FNDC4, TUFT1, C2CD2, TMEM41B,
TSKU, TSPAN13, HERPUD1, PPARG, PLK3, TRAM1, ITGAV, PTPN1, ABCG1, NQO1, EMC7, RAB11FIP5, SCCPDH, MAP1LC3B, GMPPA, IL1B, CYB5R2, STC2, KDM5A, ARHGEF5, ATP9A, POPDC3, BHLHE40, HSPA5, SH2D4A,
PINK1, TCFL5, TUBB6, ACAA1, CTTN, WWC3, ST3GAL1, ITPRID2, ARF4, MANF, AVEN, TERF2IP, REXO2, IL1A, NPC1, FDX1, PDGFA, DHRS7, VLDLR, P3H1, ARMCX3, AARS1, HBA1, MACF1, TMBIM1,
CEMIP2, STX1A, ARCN1, LARP6, PORCN, WSB2, HEG1, RABGEF1, CASP2, ITGB5, STUB1, CHPF2, GARS1, MAP1B, RAB3GAP1, S100P, GPRC5A, ABCB6, GRN, PAPPA, ICAM3, GORASP2, TGFB1I1, KIFC3, DUSP5,
DNAJC1, TM9SF3, OPTN, SAR1A, SERPINB1, ENTPD3, GPX2, INSIG1, SLC50A1, UXS1, LOC128125814, LOXL1, CES1, RAB8B, ASNS, B4GALT4, VSIG10, ADAMTS1, MLPH, HHIPL2, DCBLD2, SERPINB8, MICALL1, APH1B, ASAP2,
MED8, TFG, RNF11, FAM50A, PCDHB16, CYP27B1, PRRG1, UBXN4, CHST11, PPP2R5B, COPB2, RAB31, G0S2, MAGED2, CYB5R1, EFEMP2, WBP1L, P3H3, FSTL3, PCK2, PTK6, CANT1, FLNB, ACOX1, CLIP1,
WNT5B, WDTC1, HMGCR, TGFBI, MBD5, YPEL5, IFI6, KRT34, PLA2G2D, FPGS, RCN1, IDH1, DHCR24, RTN4, ATOSB, VPS11, QSOX1, KRT8, QPRT, TRIB1, SEC31A, OSTF1, CD63, ATMIN, HSF2BP,
SARAF, SPAG4, RNF103, SDF2, FEM1C, CALCOCO1, GTPBP2, KDELR3, TRIP12, TIMP2, SLIT2, SEL1L3, SMIM10L1, SLC35B1, MAGED1, CAVIN3, PHLDA2, KRT7, TOM1, YIPF2, KRT19, POMGNT1, OXSR1, BPNT1, KIF3C,
RAB1A, ETV5, CRISPLD2, TWF2, RRAS, PLAUR, PTS, BCAS4, STAT2, FBXO2, LOC114841035, TM4SF1, IGF2BP2, AKR1A1, SMIM29, DDRGK1, SLC2A1, CALCOCO2, SARS1, PHF21A, ATP2B1, NEK7, OSGIN1, ALDH1A3, SCRN1,
SERPINE2, NTM, ZNF185, ZCCHC24, EPN2, MALT1, ITGA5, HBEGF, ABCC2, TMCC1, TXNDC15, SLC20A1, SPOCK1, AMFR, IPPK, FN1, ALDH2, AVPI1, GFOD1, CTSB, ACTR8, LPO, RAC2, BAZ2B, HMGCL,
ELOVL1, DUSP6, DNAJB9, GDI1, CD55, PNKP, SLC2A10, CDCP1, DKK1, ECM1, ENTPD4, SERINC3, TNIP1, MMP24OS, IL21R, YARS1, CYP4F11, SRPRB, FGF9, KYNU, RAB4B, TSTD1, CCND3, MCUR1, CLIC3,
LPGAT1, CDKN1C, C1S, EIF4G3, EHD1, MYD88, LAMB3, CRCT1, PZP, ATP1B1, FSTL1, TSPAN5, TNFRSF1A, NRDC, FKBP11, FOXD1, FNDC3B, MACO1, MSX2, CSNK1E, IST1, STRN3, MAP4, PLAU, DYNC1I2,
GOLGA3, EPB41L4B, GPC1, GLTP, LRCH3, DOCK5, PLEK2, ABCC1, IL4R, PRKCD, TNFAIP1, EPHA2, XPOT, LDOC1, ZNF281, RNF10, PYCR1, DNASE1L1, LYPD3, PALM2AKAP2, ISG20, TSLIG3A, ADAM17, CTSZ, CDA,
NUDT9, NECAP1, ACLY, BCAT1, YIPF1, HAGH, SLC38A12, GOLGB1, INSL4, ATP6V0E1, EFR3A, SDC4, NDEL1, ZMPSTE24, IDS, SLC31A1, ACTR3, CNPPD1, PTPN6, EMC3, SNX19, GABARAPL1, UCHL1, CCND1, H2BC12,
LIF, SLC12A8, ITCH, GLB1, LEPROTL1, CTNNB1, CERS2, STAMBP, RND3, BMAL2, AMIGO2, FBN2, UBE2A, SIL1, ANXA8L1, DDX42, EYA2, IBTK, AMOTL2, CLU, STXBP2, MAPK3, BCL10, CEACAM6, CTAGE8,
LOC127933115, SERINC1, F7, EDF1, BSDC1, LIPG, PLIN3, SH3GLB1, PIEZO2, TPM1, SPINT2, ASAP1, LMF1, SEC61A1, IRF7, DENND5A, KLC1, CD59, ZNF365, EIF2B3, PRB4, CYP27A1, SYNE3, SEC24C, CAP1,
HIVEP3, ULBP2, RABEP2, P4HB, MEAK7, LRRC8E, LRRFIP1, TARS1, DYNC1LI1, TRIM8, NDRG4, CASZ1, HMGA2, HECA, HACD1, WDR44, TRAPPC12, KEAP1, SBNO1, SCAND1, IRS1, RAP1B, AKR1B10, UBXN7, PROS1,
NFE2L1, PLIN2, GSTZ1, LTBR, CSRP1, ENDOD1, CD151, UBL4A, RTCA, IKBKE, ADAM12, HIF1A, ACADVL, PRKAR1A, LSR, ATG9A, ATP6V0C, PSG2, HAS2, TPM2, EFS, ITFG1, DBN1, DYNLL1, ALDH1A1,
CDPF1, SETBP1, TRADD, TM2D1, APLP2, AKTIP, S100A11, SLC16A2, SRC, SUCO, SSR3, ATP6V0B, MTCL1, PGM3, CYP11A1, RBKS, GMPPB, HMBOX1, NIT1, HEBP2, SHC3, NMNAT2, FAM8A1, SEMA3B, HGSNAT,
DVL1, PJA1, MST1R, SYNC, LPIN1, ZNF750, ITGBL1, VPS35, GNL1, INPP4B, AP1G1, SEC16A, COG4, CEBPB, INHBA, PERP, AACS, DDX5, DDA1, TMEM134, RAB6A, PIAS3, ABCC3, IL6, SMAD3,
DUSP14, CACFD1, TINF2, GIPC1, LDLRAP1

Decreased expression (931):
UBE2C, CCNB2, CDC20, CDC45, PSRC1, KIF14, CDK1, TOP2A, STMN1, PLK1, HADH, DCK, NUSAP1, BIRC5, KIF20A, CCNA2, ASPM, MAD2L1, OIP5, CDK4, HMG20B, RNF167, NCAPG2, SUV39H1, AURKB,
POLE2, KIF11, MYBL2, KIF4A, PBK, CD320, HMMR, MCM3, PIMREG, NCAPH, YKT6, C1QBP, SNRPA, CCNB1, KIF15, CENPA, PRC1, NEK2, DLGAP5, NCAPD2, CDCA8, LSM5, PCNA, NDC80, SPC25,
FOXM1, TTK, EZH2, BZW2, CDT1, FANCI, CDCA3, TROAP, DEPDC1, LBR, DHFR, PARPBP, HMGB2, TPX2, RPIA, MCM7, CDC25C, RFC3, FKBP5, PTTG1, ASF1B, RAD51AP1, KIF23, CDKN3, ERCC6L,
EXO1, DARS2, FBXO5, CYCS, CENPE, AURKA, SLC25A10, SNRPE, SDHAF3, CENPM, TACC3, SPAG5, GEMIN2, FEN1, GTSE1, ARHGAP11A, CKS1B, GINS2, DBF4, SKA1, CHAF1A, KIFC1, LSM6, BRCA1, KIF18B,
CDC25B, SMC4, BORA, RPA3, MRPL11, RACGAP1, BUB1B, CLN6, RFC2, VRK1, POLD1, TK1, SESN1, LIAS, PARP2, LMNB1, DNMT1, PRR15L, MKI67, GNPDA1, PAFAH1B3, HJURP, RBMX, DUT, NPM3,
MRPS2, MCM5, GTPBP8, GMNN, CDC7, CENPU, ZWINT, PLK4, MCM10, NDC1, KIF18A, CKAP2, THOP1, ERI2, DSCC1, POLD2, POLA2, BANF1, BTBD2, TRMT5, NUP133, PDSS1, TMPO, GPHN, NUP85,
HMGB1, ITGB3BP, GINS1, CENPF, LSM2, HIRIP3, NEIL3, FABP5, EXOSC8, DTL, STOML2, NUP54, TRIP13, DNA2, PPP2R3C, PRCP, MIS18A, SPDL1, BID, DPYD, INTS12, MPHOSPH9, TIPIN, PAICS, PSMG1,
NUDT1, MTHFD1, TIMM10, HMGN2, GAR1, DFFB, TSC22D3, RNF138, SLC37A4, FOXRED2, PCLAF, LRIG1, HSPD1, NEMP1, UBE2S, NUP37, NUP62CL, CBX3, CDKN2C, ZMYM1, NASP, ZNF227, YEATS4, TIMELESS, CDC25A,
SHMT1, KIF22, ADRB2, RFC4, APEX1, ADISSP, WDHD1, CEP55, FBL, PRPF31, CENPS-CORT, COQ3, CENPN, GGCT, SRSF2, RUVBL1, OXA1L, WARS2, POLR1A, NUP107, LOC128966622, MRPL12, DDB2, RPP25, UCHL5,
ITGAE, SNRPF, PRCC, METTL17, FIRRM, IMPDH2, UXT, TAF5, BUB1, MCM4, KNTC1, RPL39L, FUS, PFAS, LANCL2, SSRP1, ELP5, SRSF3, MRPS17, PSMA2, CDC6, UBR7, PSMB8, CDK2, ILF2,
CCNB1IP1, DDIT4, NUP42, ECT2, OSGEPL1, CIRBP, MANEA, MCRS1, C2CD5, LINS1, CISD1, HAUS4, TP53RK, SLC5A6, DEK, ACOD1, USP1, BARD1, LSM7, RBL1, H2AX, POLA1, METTL4, USP39, RPRD1A,
ISOC2, RAD51, ATAD2, TMEM177, DONSON, TSEN2, PLSCR1, QTRT1, FANCG, PCCB, PRPF4, GTF2A2, EXOSC9, ANP32A, DTYMK, PSME1, MRPL35, AP1AR, UBAC1, PARP1, RPUSD2, ZWILCH, CPSF7, CENPI, GTF2H4,
EBNA1BP2, SLC2A4RG, TP53, DNPH1, NLRP4, SIGMAR1, ORC5, IMPACT, TFAM, FRAT2, CS, THAP11, DDX11, RAB33B, UBA2, ATP5F1D, RCC1, NUDT6, NSMCE4A, CHEK1, MED28, RRM2, DSN1, TRIM28, ZBED8,
GEMIN4, TCOF1, KANSL1, NAT10, HNRNPA2B1, PLEKHJ1, TARBP1, WDR3, TYW1, ARHGAP19, STIL, SHCBP1, RFXAP, TUBGCP5, BPHL, PUS1, KDM1A, SMARCD2, CCT6A, ZNF16, NETO2, RAD54B, MYC, IPO4, BCS1L,
GINS3, HAUS7, TCF21, HDAC2, CTDNEP1, THOC1, CKS2, MRPL4, POLK, AUNIP, MEPCE, EMC9, POLE3, SUPT16H, CACTIN, NUP93, LAS1L, CCNG1, NMU, EXOSC5, RRM1, WDR18, INTS14, SPON1, PTGER2,
NSD2, USP2, CCDC86, DDX39B, AGL, LARP7, DAZAP1, TSPAN12, DCLRE1B, ATXN7L1, SLC9B2, PER1, DHX9, PFN1, NDUFAF4, THUMPD2, NUP160, MIS12, TMA16, NOP16, MCMBP, HAUS6, ANP32B, NFIL3, PSMB10,
ABCB7, ZNF26, PCF11, POLR2H, FGL2, CHAF1B, DDX39A, PIGN, METTL16, OSGEP, RAD54L, CENPQ, CABIN1, ZNF813, PAXIP1, RANBP1, UNG, TIMM13, REXO5, WRAP53, H2AZ1, HMGN5, SCG2, ABCE1, THAP10,
ADAMTS3, SNRNP40, GPR88, ANAPC10, TRAP1, YJU2, DNM1, H2AJ, PSME2, KIAA0586, ZDHHC6, PWP2, PNPO, CCNC, IARS2, GTF2F2, SIVA1, FASTKD3, NOL9, RFC5, PRMT1, EDNRB, GALP, SETMAR, DNAAF2,
FXN, TTC23, PDK4, DNAJC11, SYBU, WDR62, DNAAF5, IPO8, ZNF74, SF3A3, TDP1, ABT1, GART, MED21, BLM, CA9, CCNH, BCL7C, FPGT, NOC2L, ACTMAP, ELAC2, ORC6, ESPL1, ZNF551,
NCAPD3, MRPS27, PMCH, KAT5, ZNF33B, FASTKD1, BEX3, CLPP, DNAJC9, NR3C2, LETMD1, TCERG1, CLCA1, OSBPL11, SNRPD2, NCAPG, PALB2, BOLA1, PRKDC, E2F1, ENOPH1, HSPBP1, FANCC, GET3, COX16,
GIMAP6, COQ7, REG1B, HSPA2, SLC6A15, TOMM40, FHL5, CASP1, KLHDC3, GPSM2, MRPS34, PHB2, ICE2, NUP205, ARRB2, GUF1, SLC39A1, VBP1, MRM2, ANP32E, KIF20B, ACIN1, CCNF, KHSRP, MATR3,
ZNF83, TMEM106C, PPT1, TRA2B, COMMD4, PAK1IP1, PCNT, PPP2R1A, RRP1B, INCENP, TMEM109, TFDP1, SLC27A5, MRPS16, PRMT7, HMGN4, PRIM2, PSIP1, GFI1, SDHB, SNX10, TAF9B, RAD51B, TUBGCP4, SRSF7,
ATAD5, PRRG4, E2F8, PPIH, ZNF180, POLR1E, POT1, ISOC1, MSH2, AIMP1, POLM, UBXN8, YBX2, NOLC1, TOMM22, TTYH1, CTCF, ATOH1, IFRD2, DUS4L, CHKA, SUMF2, SINHCAF, NIPSNAP2, CCHCR1,
DCTPP1, MT-ND5, MCM6, ZXDC, CNOT3, ZNF586, TIMM8A, PROX1, SF3A2, PRRC2A, POLR2E, GUSB, MRTO4, HACD3, ANKRD49, ATG5, TMEM39B, SARS2, ALDH7A1, NAA15, ZNF232, COA1, CSTF1, GPR37, ASTE1,
NLE1, TADA2A, POGLUT2, ZNF559-ZNF177, RBM23, ACYP1, ZFAND1, ADSL, REG3A, DNAJC8, RMI1, FAM13A, MPDU1, FGFR3, GABRA4, TAF11, LRPPRC, PRIM1, CHRNA5, PSMC3IP, TYMS, PPP1CC, KCNN2, LSM3, PRMT5,
PUS7, FASTKD4, REPIN1, TTI1, ADH1C, TIMM9, PTMA, SMNDC1, MRPL46, SMARCC1, HNRNPD, DTWD1, REG1A, DLL3, MRPL16, TRMU, HMGN1, FCGR2B, ZNF282, TEDC2, ARHGAP15, EMC8, EVI2A, MDC1, FANCA,
ZNF692, TBC1D15, PMS1, AP5M1, NUDT15, CCL24, RNASE6, GAPDHS, ADNP2, FCF1, DHX8, MTERF4, MAZ, SAP30, LRRC19, POLE, CASC3, RPAP1, ID3, CDC37, ALKBH4, NR2E1, GUCY1A1, ANAPC15, DEFA6,
MCM9, AGPAT5, CEP70, POLR3K, DGKH, CD4, LDHD, CCDC59, ADORA3, TMX1, PAGR1, CETN3, PRUNE1, MED9, KPNA2, NUP155, MRS2, MOB3B, BRIX1, SMIM8, THG1L, NUCKS1, ECSIT, CSF2RA, TEX10,
ARMCX5, ZNF45, RAB27A, QRSL1, TDRD3, ORC3, POM121C, H1-10, PA2G4, RASIP1, ZBTB16, ZBTB6, DDX28, VARS1, TEAD4, DNMT3B, GPN3, ZFP37, TTC33, TCEAL1, RNF186, SMAD9, MTIF2, PDCD2, BAZ1A,
FGD2, PRKAR2B, CDC27, FKTN, LOC102724594, MAGI2, NUBPL, MRPL44, TXNL4B, MSH5, SGPP1, PRR5, GSTCD, SLC9A8, MRFAP1L1, TTC19, NT5DC2, RIC8B, POLR1F, EPHA5, GPATCH1, MNS1, ZNF146, HNRNPM, RAN,
ASPHD1, ERH, RSRC1, RLN2, EPCIP, MRPS11, PELI2, CDC23, RPL26L1, OBI1, GGT5, HOXC13, NUDT21, NELL2, GTPBP6, S1PR1, GIMAP4, NPL, IPO9, ARAF, U2SURP, LRRC40, DPH2, HOXD9, PPP5C,
XPNPEP3, THAP1, POP7, SYNJ2BP, PLA2G2A, ID1, GATA4, TTF1, HNRNPF, ACTL6A, XRCC6, ZNF606, TMT1A, DHRS11, ERI3, AGK, HOXC4, EIF3K, UGT2B17, TFB2M, C3AR1, NFKBIA, TTLL12, GCFC2, GMPS,
COQ8A, UTP3, RBMX2, GUCY1B1, BNIP2, KLHDC8A, GTF2F1, PPA2, ELAC1, AQR, HOXB9, SAE1, CENPX, L2HGDH, MELK, UTF1, UBE2M, HAUS3, CLASRP, MFN2, THOC6, PRR7, POU3F2, SMC3, SMN2,
KAT2A, ADH5, FKBPL, SNRPG, PDAP1, SMARCE1, AHCY, SAMSN1, PRPS1L1, PARP16, ZSCAN12, MAGOHB, NCLN, POLR1B, TRAIP, SAC3D1, SRRT, NXT2, FAF1, FEM1B, MAP2K5, MCAT, FPR3, POLR2J3, XRCC4,
SLC30A9, EHMT2, WBP11, PALS1, HELLS, ISYNA1, SMARCB1, TRAPPC2L, ATP5PO, CPAMD8, POU5F1, MLST8, COG2, ZFP30, CEP152, TSPAN6, CTAG2, MRPL39, H2AZ2, ZNF84, LOC107986346, MDH1, LSM12, CHEK2, MBIP,
GEMIN6, LCP2, CAPN15, AKR7A2, AHCTF1, XPO1, ENTR1, DCAF15, MFSD12, PCIF1, HSPA4L, ZNF322, CPAP, ZG16, LCMT2, SRMS, PPIP5K1, ADPRM, SLC17A4, NCS1, B4GAT1, MCTP2, PPP1R26, COX7C, CA3,
SERPINF1, MAP2K2, NOAZFP, SETDB1, SHOX2, CBX1, EEF1E1, SMPDL3B, NPM1, SLC13A2, SIX3, JADE2, ENG, CPOX, DR1, AAAS, PLEKHF2, AGPAT1, IGSF6, ATP5ME, CLEC10A, NFYB, RTP4, ZNF529, DVL2,
CCDC102B, RIN3, MRM3, RPS9, GTF2A1, CACYBP
